Organism: Homo sapiens
Source: Harmonizome dataset Tahoe Therapeutics Tahoe 100M Perturbation Atlas
Set type: drug perturbation
Association: gene-drug perturbation associations by differential expression of gene following drug perturbation
Measurement: gene expression by RNA-seq

Increased expression (100):
CXCL8, GAPDH, VIM, LOX, SOD2, GRB10, ABTB2, CAMK1D, ANKRD28, CDH13, AKAP12, SIPA1L1, IGFBP3, LDHA, PITPNC1, CD44, TNNC1, ERO1A, PHLDA1, PALM2AKAP2, FTH1, NAV2, FTL, ATXN1, ARSJ,
DOCK4, MAGI2, EXT1, PLIN2, RPL23, CLIC4, OSBPL8, CA12, ADNP, ATP13A3, CLMP, ANGPTL4, FAM193A, DTNA, SLIT2, RPL35A, ZFAND3, NRG1, SQSTM1, FAM107B, B2M, ITPR1, TIMP1, G0S2, SERPINE1,
SFTPA2, SEMA3A, ANTXR2, P4HB, CDCP1, TPI1, LOC112694756, SUPT3H, ENO1, TFPI2, GLIS3, IRAK2, RAP1B, RBMS3, ECE1, PCSK5, NRP1, ABL2, ITGAV, FHL2, NAV1, FMNL2, ARIH1, PTPN14, EFNA5,
MFHAS1, AUTS2, LOC102724023, EMP1, PCBP2, PKM, GFPT2, WIPF1, MAPK8, FNIP1, TTC28, FOSB, ASCC3, NFATC2, WWOX, NIPA1, YWHAQ, PPFIBP1, ITPR2, DENND4A, PDIA3, NAP1L1, BLTP1, NFKBIZ, TNFAIP8

Decreased expression (100):
- NAMPT (nicotinamide phosphoribosyltransferase)
- HSPA5 (heat shock protein family A (Hsp70) member 5)
- RBM39 (RNA binding motif protein 39)
- AGAP1 (ArfGAP with GTPase domain, ankyrin repeat and PH domain 1)
- FAM20C (FAM20C golgi associated secretory pathway kinase)
- PTPN12 (protein tyrosine phosphatase non-receptor type 12)
- PDE4D (phosphodiesterase 4D)
- ELL2 (elongation factor for RNA polymerase II 2)
- USP34 (ubiquitin specific peptidase 34)
- DPYD (dihydropyrimidine dehydrogenase)
- DSCAM (DS cell adhesion molecule)
- FBXL13 (F-box and leucine rich repeat protein 13)
- TFPI (tissue factor pathway inhibitor)
- GLCCI1 (glucocorticoid induced 1)
- MECOM (MDS1 and EVI1 complex locus)
- KDM2A (lysine demethylase 2A)
- HSP90B1 (heat shock protein 90 beta family member 1)
- PRELID2 (PRELI domain containing 2)
- GPC6 (glypican 6)
- NPC1 (NPC intracellular cholesterol transporter 1)
- SRGAP1 (SLIT-ROBO Rho GTPase activating protein 1)
- RICTOR (RPTOR independent companion of MTOR complex 2)
- OGA (O-GlcNAcase)
- STAT1 (signal transducer and activator of transcription 1)
- CD55 (CD55 molecule (Cromer blood group))
- CSGALNACT1 (chondroitin sulfate N-acetylgalactosaminyltransferase 1)
- LIMCH1 (LIM and calponin homology domains 1)
- MAML2 (mastermind like transcriptional coactivator 2)
- FUT8 (fucosyltransferase 8)
- NFAT5 (nuclear factor of activated T cells 5)
- PSD3 (pleckstrin and Sec7 domain containing 3)
- FN1 (fibronectin 1)
- TEAD1 (TEA domain transcription factor 1)
- RERE (arginine-glutamic acid dipeptide repeats)
- TAS2R14 (taste 2 receptor member 14)
- BMPR2 (bone morphogenetic protein receptor type 2)
- APBB2 (amyloid beta precursor protein binding family B member 2)
- SPRED2 (sprouty related EVH1 domain containing 2)
- VCL (vinculin)
- NHSL1 (NHS like 1)
- HDLBP (high density lipoprotein binding protein)
- NCOA7 (nuclear receptor coactivator 7)
- SCAPER (S-phase cyclin A associated protein in the ER)
- GIGYF2 (GRB10 interacting GYF protein 2)
- SS18 (SS18 subunit of BAF chromatin remodeling complex)
- KCMF1 (potassium channel modulatory factor 1)
- RIGI (RNA sensor RIG-I)
- RBPJ (recombination signal binding protein for immunoglobulin kappa J region)
- EFCAB13 (EF-hand calcium binding domain 13)
- KTN1 (kinectin 1)
- MYH9 (myosin heavy chain 9)
- PEAK1 (pseudopodium enriched atypical kinase 1)
- IL6ST (interleukin 6 cytokine family signal transducer)
- MCL1 (MCL1 apoptosis regulator, BCL2 family member)
- SIK3 (SIK family kinase 3)
- KMT2C (lysine methyltransferase 2C)
- MARCHF6 (membrane associated ring-CH-type finger 6)
- YLPM1 (YLP motif containing 1)
- COL12A1 (collagen type XII alpha 1 chain)
- ZNF609 (zinc finger protein 609)
- MYOF (myoferlin)
- MX2 (MX dynamin like GTPase 2)
- KDM3A (lysine demethylase 3A)
- BABAM2 (BRISC and BRCA1 A complex member 2)
- SP100 (SP100 nuclear body protein)
- PRR16 (proline rich 16)
- PID1 (phosphotyrosine interaction domain containing 1)
- MYCBP2 (MYC binding protein 2)
- SPTBN1 (spectrin beta, non-erythrocytic 1)
- XPO1 (exportin 1)
- KIF5B (kinesin family member 5B)
- STXBP5 (syntaxin binding protein 5)
- DIAPH2 (diaphanous related formin 2)
- SVIL (supervillin)
- EDIL3 (EGF like and discoidin domains 3)
- ANKIB1 (ankyrin repeat and IBR domain containing 1)
- TBL1X (transducin beta like 1 X-linked)
- HIVEP3 (HIVEP zinc finger 3)
- NUCKS1 (nuclear casein kinase and cyclin dependent kinase substrate 1)
- OXR1 (oxidation resistance 1)
- LUZP1 (leucine zipper protein 1)
- PPP2R5C (protein phosphatase 2 regulatory subunit B'gamma)
- BTBD9 (BTB domain containing 9)
- WASF2 (WASP family member 2)
- COL7A1 (collagen type VII alpha 1 chain)
- BIRC6 (baculoviral IAP repeat containing 6)
- MTHFD1L (methylenetetrahydrofolate dehydrogenase (NADP+ dependent) 1 like)
- MAP4K4 (mitogen-activated protein kinase kinase kinase kinase 4)
- NGLY1 (N-glycanase 1)
- LUC7L2 (LUC7 like 2, pre-mRNA splicing factor)
- PLCB1 (phospholipase C beta 1)
- KMT2A (lysine methyltransferase 2A)
- ZFR (zinc finger RNA binding protein)
- IGF1R (insulin like growth factor 1 receptor)
- TBC1D5 (TBC1 domain family member 5)
- SDK1 (sidekick cell adhesion molecule 1)
- ZC3H11A (zinc finger CCCH-type containing 11A)
- IMMP2L (inner mitochondrial membrane peptidase subunit 2)
- RASA2 (RAS p21 protein activator 2)
- ACTN4 (actinin alpha 4)

Gene set: Pemigatinib_NCI-H1792
Pemigatinib perturbation in NCI-H1792 cell line (Tahoe Therapeutics)
